# ASH1L

Organism: Homo sapiens
Source: Harmonizome dataset LINCS L1000 CMAP CRISPR Knockout Consensus Signatures
Set type: gene perturbation
Association: gene-gene associations by differential expression of gene A following perturbation of gene B
Measurement: gene expression by L1000 assay

ash1 (absent, small, or homeotic)-like (Drosophila). This gene encodes a member of the trithorax group of transcriptional activators. The protein contains four AT hooks, a SET domain, a PHD-finger motif, and a bromodomain. It is localized to many small speckles in the nucleus, and also to cell-cell tight junctions. [provided by RefSeq, Jul 2008] (NCBI Entrez Gene Database, 55870)

Increased expression (248):
ATF3, DNAJA3, KDM3A, ATP9A, ABCC1, GOLT1B, PSIP1, PITX3, TACSTD2, CDC25B, CXADR, DNM1L, CEACAM6, HPGD, FXYD3, CHAC1, CEMIP, TNFSF10, TSC22D1, ANXA1, KRT15, ALOX5, BAMBI, IFITM1, S100P,
ANXA3, S100A8, GJA1, CD59, STOM, IL1B, CD69, AQP3, HILPDA, TFPI, TPD52L1, S100A9, DEPP1, MSRB1, LCN2, KRT13, MAP1LC3B, GNAS, NEDD9, CHIC2, INPP4B, EMX2, ABHD4, ACP3, MT1M,
NIBAN1, GAD1, ADM, SLC7A11, RHOB, ARF3, ZBTB16, SPOCK1, JUNB, GNG11, DYNC1I1, DLX5, MXI1, HERPUD1, PPBP, IFIT3, NEBL, SOD2, ZFAND5, IFI27, IL33R, GMPR, BTF3P11, PTGER4, IFI6,
CXCL8, GPNMB, PCP4, CXCL2, SOCS2, WIF1, PLIN2, ECM1, NRCAM, CD9, SLC38A2, TCN1, CCL20, CSRP2, LARP6, CDKN1A, PRR15L, H2BC5, SERPINB2, SORT1, RIPOR2, RRAGD, AUTS2, DNAJB9, GPM6A,
TGM2, BMP4, YPEL5, PEA15, HK2, G6PD, ADIRF, ARHGEF3, TAP1, ITGA3, GCC2, CADM1, LYPD1, BCL2A1, FOSL2, PRUNE2, PSMB8, COG5, IFI16, PRKACB, TIMM22, PSMB9, IL13RA2, FHL1, PF4,
RSAD2, LEF1, KLF5, PIP5K1B, RCAN1, SARS1, PPL, MMP7, GAPDH, H2AC6, BTG3, PCLO, ALDH1A1, ADAM10, DEFA5, ABCC4, CYTL1, TPST2, CYFIP2, NUDT4, PRSS23, SCGB1A1, STK38L, MET, WFDC1,
LPIN1, CHI3L1, HERC6, CAVIN2, SAT1, KCNN4, ALDH3A2, SYT1, LGALS3BP, ACP6, KANK1, DHX40, HLA-DRA, RSL1D1, SLC16A1, ST6GALNAC2, LMO3, ELL2, AKR1B1, ATP1B3, IL1RN, GSTM3, SULT1C2, CHRM3, ARL4A,
MARCKS, DLX2, DEFA6, RIT1, TAL1, VAMP8, TMBIM1, CPA3, CNOT4, GBP2, WARS1, ERAP2, TFDP2, CHI3L2, SLCO4A1, H2AC8, HSPH1, NEU1, ZNF394, PLA2G2A, C21orf91, IFIH1, SOX9, NUPR1, ADPRM,
NAMPT, CAST, DNAJA1, MCTP1, AMACR, MMP8, CLCN3, UXS1, CEBPB, FABP4, MPHOSPH8, TRIB3, LRP4, PSAP, ATP6V1E1, IFI44L, PFKL, UBE2L6, GARS1, PLBD1, ARG2, IL7R, CD52, LAMP3, PENK,
PI3, PERP, DDIT3, MME, ERGIC2, BTN3A3, SHFL, TMEM140, PLTP, PTTG1IP, EIF2S2, BCL2L1, SLPI, ITPKB, MYO1C, SMAD3, BDNF, TJP2, QPCT, HPGDS, EIF2AK3, NUCB2, CD40

Decreased expression (250):
CDC20, TUBB6, HOXC6, SPRED2, NID2, GAS1, NR3C1, THBS2, SERPINF1, COL3A1, ASPN, PEG3, LAMP5, MXRA5, CILP, PPP1R13B, CLEC11A, DLK1, COL10A1, AEBP1, PCCB, CRIP1, PLK1, CYBA, ARID4A,
COL16A1, SFRP4, COL6A2, GATA3, UBE2S, RGS5, PCNA, MXRA8, PDGFRL, UCP2, ENPEP, DDX39A, SKP2, CXCL12, SHTN1, CEL, GAL, E2F2, CDC45, PTGER3, TAGLN, MCM2, PBK, PER2, MCM7,
ACAT1, MGP, CDH11, RAB20, THBS4, ECT2, TARDBP, PRC1, MFAP5, LMNB2, ANXA6, VRK1, SDC1, KCTD12, IDH2, SLC39A6, RET, RAPGEF5, TGFB3, RBM3, GATM, DHFR, COL6A3, CX3CR1, FGB,
MCM5, THY1, SUB1, PTGIS, CCND1, SEPTIN10, COL5A1, TMEM176B, DEGS1, DCN, ANPEP, SPARC, GRB14, BGN, GUCY2C, RAB40B, HMGB2, PDLIM3, KIF14, HOXC10, IMPA2, COPS7A, ACTA2, DSE, PCNX4,
C7, POLE2, GAS6, CDCA4, KIF1A, VAMP1, PSD3, POSTN, PCLAF, FEN1, CCL19, RUFY3, VCAN, MBL2, PLN, PLXDC1, ADCY7, LRRC15, FCGRT, FXYD6, KIF13B, RCAN2, CHMP6, MCM4, LIMCH1,
CA2, MYBL2, DACT1, ALDOA, DNMT1, RNASEH2A, PLXNC1, BLNK, ISLR, ANXA5, ISYNA1, ARHGEF40, MEG3, AKT1, NEK2, TIMM17B, ARHGDIB, ATP13A3, COL1A2, DICER1, KCTD3, TNFSF13B, HMGB1, C3, PLS3,
CCNB1, NSD2, RNH1, TCF4, IGF1, GINS2, IPO5, TACC3, BOP1, PXMP2, SETBP1, ELP5, TXLNA, TRIP13, EVA1B, DLGAP5, SCARB1, ANKRD11, CALCA, SYNE3, TMT1A, HMGB3, RAPSN, EFHD2, HELLS,
RAB25, LETM1, RUVBL1, TK1, PIMREG, SORL1, VASH1, PACS2, FJX1, NPEPL1, FASN, TFF3, HOXC4, RXRA, DPYSL3, OAT, TMEM70, SLC29A1, TFDP1, SIVA1, PDGFRB, GJB1, HAMP, USP13, CENPF,
PLCL1, SMC1A, TMPRSS4, RBBP8, CYP2A6, PWWP3A, MPZL1, TMED7, ALB, MTA1, PDGFRA, SPAG1, CYRIB, TUBB4B, KIF18B, FAM53B, PBX3, SACS, HNRNPL, CPT1A, TFF1, STEAP3, FILIP1L, JAG2, MELK,
DDHD2, FA2H, ARHGAP19, PCDH17, CAPN3, HMGCS1, LYZ, FMO1, CEP55, KLF13, MIS18A, PAQR4, UBR7, MYO5C, CYP2B6, UBL3, ASF1B, LAMA2, RARRES2, POP5, PJA2, SUCLG2, ZFHX4, MAPT, FAM120A

Link: https://ncbi.nlm.nih.gov/gene/55870
